Perturbed factor: Srf (DataSet_11_149)
Species: Mus musculus
Database: KnockTF
Method: differential expression after knockdown or knockout of a transcription factor or cofactor; direction is not given

Most changed genes, in the source's order (200):
Fos, Fosb, Il11, Acan, Rnd3, Sp7, Ybx3, Rcan1, Egr4, Socs3, St8sia2, Atf3, Ccl4, Inhba, Cd14, Zfp36, Lcn2, Egr2, Gadd45g, Hspa1a, Pdyn, Hspa1b, Arc, Pthlh, Emp1,
Ccl3, Errfi1, Magoh, Npas4, Bcl6, Popdc1, Scgn, 4930555G01Rik, Dusp1, Bcl11b, Tmem178, Stc1, Phlda1, Cdkn1a, Rrad, Areg, Rasl11a, Sdf2l1, Acta1, Serpina3f, Ch25h, Nr4a2, Gpr3, Mas1, Cacng3,
F8a, Fam110b, Creg2, 9530059O14Rik, Chst5, Rhbdl3, Mest, Lrg1, Spsb1, Srxn1, Rasl10a, Slc10a6, D430019H16Rik, Cd164l2, Osbpl6, Jph1, Islr2, Apbb3, Tdo2, AI593442, Hs3st1, Edn1, Klhl32, Nptx2, Ccnjl,
Gch1, Wnk2, Gramd1b, Eprs1, Prkag2, Trpc4, Rgs16, Mapkapk3, Ankrd37, Srf, Spata13, Slc26a4, Eif2b2, Ccl7, Shisa2, Ttr, Lrfn2, Napepld, Igfbp3, Vgf, Gadd45b, Bcl7a, Bag3, Wnt2, Timp1,
Cltc, Slc27a3, Dpysl5, Gjb2, Dnajb1, Ippk, Egr1, Dclk3, Rps6ka3, Ptx3, Spmip4, Nefm, Pim3, Zyx, Tmem169, Bdnf, Fgf3, Bcar1, Pik3r6, St3gal5, Scara5, Neurod2, Tgfb3, Cd1d1, Ankrd13a,
Ppm1l, Lox, Acvr1c, Fbxo33, Rras2, Csk, Thbd, Cxcl1, Fibcd1, Trib2, Ier3, Cited2, Chrd, Gal, Nfkbiz, Lbh, Psme3, 1700003E16Rik, Vstm2b, Sdcbp2, Plek, Ifrd1, Igf2bp2, Hmox1, Ms4a6d,
Per1, Sstr1, Emd, Plk2, Eme2, Rapgefl1, Elmo1, Trim41, Blvrb, Dusp26, Sult2b1, Crybg3, Klhl21, Map3k5, Slc25a25, Dusp4, Dgat2, Klf6, Fbxo10, Samd4b, Popdc3, Adra2c, Alkbh5, Kcnip3, Erdr1x,
Map2k3, Fbxo41, Tmem117, Anp32a, Nudt11, Pcdh8, Tubb6, Tsc22d2, Snora65, Rnf4, Frmd6, Lrrc28, Nrp, Arhgef11, Klf4, Stac, Gdnf, Txnip, Galnt9, Npy1r, Fgf5, Mc4r, Junb, Arhgap26, Hbegf
